Organism: Homo sapiens
Source: Enrichr library LINCS L1000 Chem Pert
Set type: genes differentially expressed after treatment with a drug or compound
Resource: https://clue.io/

Up-regulated or higher (93):
- CACNG4 (calcium voltage-gated channel auxiliary subunit gamma 4)
- CAPRIN1 (cell cycle associated protein 1)
- ATP5PF (ATP synthase peripheral stalk subunit F6)
- PTPRO (protein tyrosine phosphatase receptor type O)
- ABI2 (abl interactor 2)
- TRIM13 (tripartite motif containing 13)
- ABAT (4-aminobutyrate aminotransferase)
- SOX11 (SRY-box transcription factor 11)
- NPHP4 (nephrocystin 4)
- CIB2 (calcium and integrin binding family member 2)
- ERG (ETS transcription factor ERG)
- EDA2R (ectodysplasin A2 receptor)
- CUL9 (cullin 9)
- WNT7A (Wnt family member 7A)
- RNH1 (ribonuclease/angiogenin inhibitor 1)
- PLS1 (plastin 1)
- VPS26C (VPS26 endosomal protein sorting factor C)
- REEP4 (receptor accessory protein 4)
- DPH2 (diphthamide biosynthesis 2)
- EPS8 (EGFR pathway substrate 8, signaling adaptor)
- ACOX3 (acyl-CoA oxidase 3, pristanoyl)
- RREB1 (ras responsive element binding protein 1)
- TMEM109 (transmembrane protein 109)
- EHMT1 (euchromatic histone lysine methyltransferase 1)
- CCDC144A (coiled-coil domain containing 144A)
- PKLR (pyruvate kinase L/R)
- BTF3P11 (basic transcription factor 3 pseudogene 11)
- RGS5 (regulator of G protein signaling 5)
- LDB3 (LIM domain binding 3)
- LAP3 (leucine aminopeptidase 3)
- PPP2R5B (protein phosphatase 2 regulatory subunit B'beta)
- CASKIN2 (CASK interacting protein 2)
- BTBD2 (BTB domain containing 2)
- ANXA11 (annexin A11)
- SBSPON (somatomedin B and thrombospondin type 1 domain containing)
- ADRA2B (adrenoceptor alpha 2B)
- ASIC2 (acid sensing ion channel subunit 2)
- BCL6 (BCL6 transcription repressor)
- NPBWR2 (neuropeptides B and W receptor 2)
- DENND2D (DENN domain containing 2D)
- NPEPL1 (aminopeptidase like 1)
- LOC220594
- CHCHD7 (coiled-coil-helix-coiled-coil-helix domain containing 7)
- ADRA2A (adrenoceptor alpha 2A)
- WSB2 (WD repeat and SOCS box containing 2)
- APOBEC3B (apolipoprotein B mRNA editing enzyme catalytic subunit 3B)
- LHFPL6 (LHFPL tetraspan subfamily member 6)
- ATP6V0E1 (ATPase H+ transporting V0 subunit e1)
- AP1M2 (adaptor related protein complex 1 subunit mu 2)
- TEF (TEF transcription factor, PAR bZIP family member)
- PTPRF (protein tyrosine phosphatase receptor type F)
- BUB1 (BUB1 mitotic checkpoint serine/threonine kinase)
- GLRX5 (glutaredoxin 5)
- APOBEC3A (apolipoprotein B mRNA editing enzyme catalytic subunit 3A)
- CEP57 (centrosomal protein 57)
- C11orf71 (chromosome 11 open reading frame 71)
- SLC5A6 (solute carrier family 5 member 6)
- FOXF1 (forkhead box F1)
- CDK13 (cyclin dependent kinase 13)
- RPL18 (ribosomal protein L18)
- ITPKC (inositol-trisphosphate 3-kinase C)
- TMEM156 (transmembrane protein 156)
- ALDH6A1 (aldehyde dehydrogenase 6 family member A1)
- LGI1 (leucine rich glioma inactivated 1)
- DCTD (dCMP deaminase)
- ITGB3 (integrin subunit beta 3)
- SPINK2 (serine peptidase inhibitor Kazal type 2)
- LOC100505960
- ADCY2 (adenylate cyclase 2)
- TIPARP (TCDD inducible poly(ADP-ribose) polymerase)
- PMP22 (peripheral myelin protein 22)
- GLP2R (glucagon like peptide 2 receptor)
- KLK10 (kallikrein related peptidase 10)
- ARID5B (AT-rich interaction domain 5B)
- ARPC2 (actin related protein 2/3 complex subunit 2)
- CACNG5 (calcium voltage-gated channel auxiliary subunit gamma 5)
- AXIN1 (axin 1)
- RPA1 (replication protein A1)
- NPRL3 (NPR3 like, GATOR1 complex subunit)
- KPNB1 (karyopherin subunit beta 1)
- CGREF1 (cell growth regulator with EF-hand domain 1)
- ALDH1A3 (aldehyde dehydrogenase 1 family member A3)
- NQO2 (N-ribosyldihydronicotinamide:quinone dehydrogenase 2)
- CACTIN (cactin, spliceosome C complex subunit)
- OR10J1 (olfactory receptor family 10 subfamily J member 1)
- AASS (aminoadipate-semialdehyde synthase)
- PRCP (prolylcarboxypeptidase)
- ARFIP1 (ARF interacting protein 1)
- CYP1A2 (cytochrome P450 family 1 subfamily A member 2)
- HEXIM1 (HEXIM P-TEFb complex subunit 1)
- IL1A (interleukin 1 alpha)
- PPIL2 (peptidylprolyl isomerase like 2)
- CEP170 (centrosomal protein 170)

Down-regulated or lower (66):
CMAS, ATF7IP, IQCC, GJD2, BCLAF1, ALPG, KRIT1, FERMT2, CPOX, LMAN1, NALF2, GZMK, GOLGA2, ARMC9, JPT2, LAMB4, DNTTIP2, FRMPD4, APOOL, ATP2A3, COL10A1, CAPRIN1, CLTB, SNHG20, PROS1,
VIPAS39, CD7, AKT1, AP3S2, NOS3, GJA5, EBP, DKC1, AAK1, CAPNS1, BRD3OS, ATXN7L1, ATP2B3, DAPK2, CLPTM1, IL17RB, PIK3R3, ADD3, MARS1, KIF14, CDKN2D, ASAP3, MMP1, GYG2, ARMH3,
CHD5, IQCE, GPD2, ATP4B, ZNHIT2, SH3BP5, HSPG2, DDX17, CARMIL1, C6orf62, CPNE6, MFNG, MELK, ADGRE3, FOXG1, CLDN7

Set: CPC005 A549 24H-BRD-A82238138 (budesonide)-10.0
